Silenced gene: NAF1
Species: Homo sapiens
Database: CM4AI KOLF21J CRISPRi Gene Perturbation Atlas, Harmonizome

Up-regulated genes (306):
ABCC6, ABCG2, ACHE, ACOT7, ACTG2, ACTL6B, ADGRB2, ADORA2A, ADRA1A, AGPAT3, ALAS2, ALDOB, AMDHD1, ANKK1, ANKRD2, ANKRD45, ANKRD63, APBB1IP, ATP5IF1, AVP, B3GALT9, BIRC6, BNIP1, BTBD17, C11orf52,
C18orf63, C19orf85, C1orf162, C20orf203, C2orf80, C6orf118, CADM3, CALHM5, CARD10, CBX7, CCDC127, CCDC13, CCDC160, CCDC88B, CCN3, CD52, CD58, CD96, CDC20B, CDH22, CDH5, CDH9, CDK2, CEACAM19, CENPV,
CFAP90, CHML, CIAO3, CLCN1, CLDN12, CLDN15, CLEC9A, CLN5, CLUL1, COL15A1, COL28A1, COL5A1, CORO2B, CRB1, CREG2, CRTC2, CTF1, CYB561D1, CYP4X1, DACT3, DBF4B, DCX, DDX47, DGAT2, DIABLO,
DLEC1, DMBX1, DNAAF4, DNAAF6, DPPA2, DPYD, DPYSL5, DRC4, DYDC1, ECRG4, ECSCR, ECT2L, EHD2, EID3, EIF3CL, ELF4, ENDOD1, ENGASE, ENKD1, ENPP3, ENPP6, ENTPD6, F5, FAM163A, FAM9B,
FAS, FBXO27, FER1L5, FUT2, GABARAPL1, GABRA4, GABRG1, GET1, GFI1, GGTA1, GJC2, GJC3, GPR82, GPRASP3, GPRC6A, GRAMD2A, GRHL3, H2BC11, H2BC26, H3C4, H3C8, HBA1, HBEGF, HCST, HELT,
HIVEP3, HLA-DOB, HLA-DRB1, HMSD, HNF1B, HPCAL4, HSD17B1, HYAL3, IDNK, IFFO2, IFI35, IL1A, IL33, ITGB3, ITPRID2, KAT2B, KHDC1, KLHDC8B, KLHL6, KLK1, KLK8, KRT15, LDHD, LGI1, LHX1,
LPCAT4, LRP2, LRRC45, LRRC61, LSMEM2, LTB4R, MAP1A, MCOLN3, MDH1B, MEGF10-DT, MGAM, MIGA1, MOSPD3, MRPL44, MT1E, MT1G, MYBPC2, MYOT, MYT1L, NCBP2AS2, NEURL1, NFKBIL1, NHLH1, NHLRC1, NIPAL2,
NLRC5, NOXRED1, NPIPB2, NRP1, NTF3, NUDT18, NUDT21, NUTM2G, OCA2, OR4D1, OSBPL5, OVOL3, P2RY11, P2RY2, PAG1, PAPPA, PCDHGB2, PDCL2, PDE2A, PDE8B, PDGFRL, PDILT, PER2, PI4KB, PIGL,
PIK3IP1, PIR, PKD1L2, PKP3, PLEC, PLXNA4, PNPLA7, POLR3C, PPEF1, PRB1, PRMT1, PRSS3, PRSS35, PWWP2B, RAB21, RAB40A, RABGGTA, RBM11, RBP2, RGPD4, RGS20, RHPN1, RNF25, RNF32, RNF43,
ROGDI, RPH3A, RUNX3, RWDD2B, S1PR1, SCN4B, SEL1L2, SEMA5B, SH2D3C, SIK1, SIX1, SLC15A1, SLC16A14, SLC16A6, SLC17A3, SLC28A1, SLC2A9, SLC36A2, SLC39A1, SLC5A10, SLCO4A1, SMTNL2, SMYD2, SNAI1, SNAP91,
SOHLH1, SPA17, SPDYE12, SPDYE6, SPINK2, SPINT4, SSNA1, ST3GAL5, ST8SIA3, STARD6, STK11IP, STX1B, SULT1A1, SULT1C2, SULT1C4, SULT2B1, SV2C, TBC1D25, TBPL2, TFIP11, THAP7, THEMIS2, TLE2, TM4SF18, TMC4,
TMEM187, TMEM190, TMPPE, TNFRSF13C, TNS2, TOPORS, TP73, TRAPPC2B, TSGA10IP, TSPEAR, TTC23, TTLL10, TWIST2, UCN, USP18, UTF1, VCX3B, VPREB3, VSTM5, WDR91, WFIKKN1, XIRP2, ZDHHC1, ZFP3, ZNF333,
ZNF335, ZNF404, ZNF423, ZNF517, ZNF703, ZNF792
